dexamethasone homo sapiens gpl570 gse37474 chdir
Homo sapiens, Enrichr library Drug Perturbations from GEO 2014

Study: GSE37474
Set type: genes differentially expressed after treatment with a drug or compound
Resource: http://www.ncbi.nlm.nih.gov/geo/

Up-regulated or higher (239):
PGM2L1, MFHAS1, MGP, FST, PTHLH, CD48, KCNAB1, LOC283867, PRKCB, LRFN5, IL36B, SBSPON, IGDCC4, DDIT3, NALF1, GZMA, LUM, TREM1, IRGC, LRRN3, PLK2, PTGES, CMPK2, PLXNC1, LAMA4,
CD52, PDE4B, STIM2, CNTN3, SLC1A1, CCL2, PTPRC, ID2B, CH25H, UNC5D, TRAC, ISG15, EOMES, BDKRB1, GDNF, TNFRSF11B, ESM1, G0S2, STAT4, HAS2, ADGRD1, VEGFC, PDE3A, LOC100288985, TNFSF13B,
KCNJ15, PLA2G7, DNER, IL11, PI3, HLA-DPA1, MCOLN2, STC1, BRINP1, CPA3, LRRN4CL, KCNJ2, PHLDA1, ARHGAP42, NOX4, MCHR1, CHRDL2, BMPR1B, MMP1, SERTAD4, DLK1, PMAIP1, DGKI, CXCL5, ENO2,
PMCH, EGR1, C2CD4A, CD2, RSAD2, ETV1, LOC284336, COXFA4L3, COL14A1, NDP, SHOX2, PLAT, LYPD1, PLPP4, EPHA7, ADTRP, CCL13, IGF1, NT5E, LBH, ERAP2, GPR88, EXT1, HPGDS, DACH1,
INHBA, GSDME, APLN, WIF1, LINC-PINT, CXCL8, RGS4, JUN, HLA-DQA2, HLA-DQB1, C3orf80, PAQR5, FAM110B, SPINK1, PTGS2, TRGC2, BST2, FHOD3, DPYSL3, LANCL3, GPR149, SFRP4, TGFB3, TGFB2, TTC3,
POPDC3, EVI2A, COCH, HLA-DQA1, IRAK2, PLCB4, RTTN, ABI3BP, CCL3, BCL11B, SMOC1, CHGB, THBS4, PLA2G4C, FGF1, CLEC4A, LOC100507165, PGF, TNFSF15, PPBP, HHIP, LL22NC03-75B3.6, RSPO3, LINC00473, ANGPTL2,
SHISA2, IL7R, MALAT1, IL6, ADAMTS6, CXCR4, MXRA5, BMP2, NOX5, TFPI2, SHC4, CHST6, LOC100133583, IGFBP3, TSLP, SGMS1, SLC5A3, KYNU, SHISAL1, GPR39, SORCS1, CST7, MIR31HG, CHI3L1, NTN4,
EDIL3, LPXN, MMP9, VCAM1, PRG4, MAB21L2, CCL5, BCL2A1, BDKRB2, EGR2, GPR161, MEGF11, KLHL13, PTPRN, IL13RA2, ARHGAP22, RALA, SPOCD1, DUSP2, LOC100505592, TMEM200C, KIT, CD3D, CABLES1, HS3ST1,
HMCN1, MRPS6, BMPER, PPP2R1B, SCARB2, CORO2B, RTL9, NR4A2, GDF15, FZD8, GNA14, LOC100507534, CNIH3, CCL18, LRRC15, PTGS1, SCG2, CRABP2, SYNJ2, CCL7, CPEB4, RGS13, TMEM71, TMEM158, GPR84,
TRBC1, VEPH1, OSGIN2, PALMD, ANKRD29, MOXD1, LIF, CITED1, ADAMTS5, IL1B, CTSG, CADM1, HEY2, ATP6V0D2

Down-regulated or lower (200):
FKBP5, ALDH1L1, RPLP0-LIKE, FGL1, CAVIN2, RDH10, COL6A2, SPINK7, AK5, CRCT1, FMO2, PRUNE2, CD24, LOC100507632, KRT19, NEXN, TREML4, CPM, SLC22A3, ADGRV1, LMOD1, OTULINL, KRT16, LMO3, MAOA,
LOC729599, ATP8A1, EPHB6, SCRG1, ADORA3, SNAI2, ADAMDEC1, SLC60A1, ADGRG2, LPL, KLK5, TENT5B, TRIB2, SLC6A20, MSLN, ANGPTL7, ZSCAN4, INS-IGF2, FABP4, ARL4D, C1QB, APCDD1, SCUBE2, ITSN1, FABP5,
MMRN1, FRMD3, AOX1, SPARCL1, TAGLN, GPM6B, IRAG1, SERPINF1, GIMAP7, SLPI, C1QA, TJP2, TSC22D3, PLPP1, KRT4, ACTA2, PAPSS2, DMD, F3, PRLR, HPR, C1QTNF7, IL33R, GCNT3, SYNPO2,
ADRA2C, CLIC3, MT1M, CD302, GPX3, OLAH, CD163, MRO, PER1, PDK4, HYKK, PPP1R14A, OMD, VSIG4, ETNPPL, CHI3L2, CCN1, SMPX, ACSL1, SORBS1, POU2AF3, CAPN14, CCNYL1, DDAH1, ACTG2,
EDN1, RAB34, CEACAM7, SOCS1, IQGAP2, KLK7, RBP4, SPIDR, LOC100506941, COL11A1, WFDC1, ZBTB16, RASL10B, STEAP4, ITGB6, PCSK6, CSTA, IVL, H19, SYBU, FMO3, PPIP5K2, LTF, S100A8, TMTC1,
EPHA4, ITGBL1, CFH, SLC38A4, KRT6B, PLA2G5, GPR34, PKP2, SCNN1A, MT1X, HP, C1orf162, KRT13, SERPINB13, ZCCHC2, MSMB, MRC1, TIMP4, SAA2, IL1R2, RPL18AP3, SAA4, RPTN, CHL1, FLG2,
VMO1, FBXO32, CYTIP, SERPINA3, KCNE1, SLC4A11, KCNT2, NEDD9, SPP1, DSG2, LYPD6, GALNT15, LOC100506530, MFGE8, CCDC69, PDZRN4, AQP5, FOS, GPIHBP1, CYP4B1, EDN3, RIPOR2, SERPINB2, SVEP1, ADH1B,
ADAMTS2, KRT17, CRISPLD2, NID1, SELENOO, LRCH4, RPS6KA2, LAMA3, AKAP12, LYVE1, PLP1, LDLR, TMT1A, TXNIP, PLPP3, COL8A2, KRTDAP, DHCR24, SLC6A14, RHOB, EDNRB, ABLIM2, CADM2, HPD, ANXA13
